Organism: Homo sapiens
Source: Harmonizome dataset Tahoe Therapeutics Tahoe 100M Perturbation Atlas
Set type: drug perturbation
Association: gene-drug perturbation associations by differential expression of gene following drug perturbation
Measurement: gene expression by RNA-seq

Increased expression (100):
HSP90B1, HSP90AB1, DSCAM, RPL4, PRRC2C, PRELID2, EZR, IMMP2L, RBM39, AKAP9, LRBA, RAD51B, NQO1, TXNRD1, ZNF292, EIF1, NPM1, MBD5, RPS6, OGA, APBB2, ENO1, FAT1, CANX, CTNND1,
MKI67, NF1, AGAP1, TOP2A, PCM1, KDM4C, DSPP, RPS2, TENM3, GOLGB1, TMTC2, NFAT5, ANKRD11, JMJD1C, SPTBN1, ARL6IP1, RAD21, KTN1, RPS3, HNRNPC, MED13L, EIF3A, RSRC2, HNRNPA2B1, TBC1D22A,
WWC2, SMYD3, SRSF11, HDLBP, RRBP1, FHIT, CALM2, RPL17-C18orf32, RBM25, ZBTB20, EXOC4, N4BP2L2, CSNK1A1, SON, TM9SF3, ATRX, ZFAND3, HMGB2, DST, EEF2, SLC38A2, APLP2, TAX1BP1, PARP4, FAF1,
LUC7L3, CDC42BPA, SPIDR, ROCK1, HSPA5, HNRNPA1, CALR, GOLM2, MYO9A, EIF4G3, GPHN, KMT2C, SET, TMF1, MATR3, YWHAE, ZC3H12B, RPS12, VCL, CENPF, ERC1, EXOC6B, KMT2E, WSB1, ASPH

Decreased expression (100):
- NDRG1 (N-myc downstream regulated 1)
- GAPDH (glyceraldehyde-3-phosphate dehydrogenase)
- TPT1 (tumor protein, translationally-controlled 1)
- VEGFA (vascular endothelial growth factor A)
- PTMA (prothymosin alpha)
- WASF2 (WASP family member 2)
- POTEF (POTE ankyrin domain family member F)
- SLC2A3 (solute carrier family 2 member 3)
- TMSB10 (thymosin beta 10)
- UBC (ubiquitin C)
- PHLDA1 (pleckstrin homology like domain family A member 1)
- RPS25 (ribosomal protein S25)
- RPS15 (ribosomal protein S15)
- HSP90AA1 (heat shock protein 90 alpha family class A member 1)
- ESYT2 (extended synaptotagmin 2)
- PFKFB4 (6-phosphofructo-2-kinase/fructose-2,6-biphosphatase 4)
- HMGA1 (high mobility group AT-hook 1)
- POLR2A (RNA polymerase II subunit A)
- RPS23 (ribosomal protein S23)
- RPS29 (ribosomal protein S29)
- MRPS6 (mitochondrial ribosomal protein S6)
- CDCP1 (CUB domain containing protein 1)
- IFIT2 (interferon induced protein with tetratricopeptide repeats 2)
- RPL8 (ribosomal protein L8)
- HLA-B (major histocompatibility complex, class I, B)
- SEMA4B (semaphorin 4B)
- PAQR5 (progestin and adipoQ receptor family member 5)
- PPARD (peroxisome proliferator activated receptor delta)
- GPC5 (glypican 5)
- S100A10 (S100 calcium binding protein A10)
- DOCK6 (dedicator of cytokinesis 6)
- RBCK1 (RANBP2-type and C3HC4-type zinc finger containing 1)
- MCL1 (MCL1 apoptosis regulator, BCL2 family member)
- SLCO4A1 (solute carrier organic anion transporter family member 4A1)
- KCMF1 (potassium channel modulatory factor 1)
- RPL7A (ribosomal protein L7a)
- QSOX1 (quiescin sulfhydryl oxidase 1)
- IGFBP4 (insulin like growth factor binding protein 4)
- RPS13 (ribosomal protein S13)
- H2AZ1 (H2A.Z variant histone 1)
- HMGA2 (high mobility group AT-hook 2)
- TUBA1B (tubulin alpha 1b)
- YWHAB (tyrosine 3-monooxygenase/tryptophan 5-monooxygenase activation protein beta)
- RPS11 (ribosomal protein S11)
- NRF1 (nuclear respiratory factor 1)
- RCC1 (regulator of chromosome condensation 1)
- MAP1LC3B (microtubule associated protein 1 light chain 3 beta)
- F3 (coagulation factor III, tissue factor)
- DDX24 (DEAD-box helicase 24)
- INTS6 (integrator complex subunit 6)
- EFHD2 (EF-hand domain family member D2)
- HSPH1 (heat shock protein family H (Hsp110) member 1)
- RAD23A (RAD23 nucleotide excision repair protein A)
- WDR45B (WD repeat domain 45B)
- KDM7A (lysine demethylase 7A)
- GNPDA1 (glucosamine-6-phosphate deaminase 1)
- MNT (MAX network transcriptional repressor)
- RPS21 (ribosomal protein S21)
- PSEN1 (presenilin 1)
- TMBIM1 (transmembrane BAX inhibitor motif containing 1)
- VAT1 (vesicle amine transport 1)
- MAP3K13 (mitogen-activated protein kinase kinase kinase 13)
- BACE2 (beta-secretase 2)
- ONECUT3 (one cut homeobox 3)
- VDAC1 (voltage dependent anion channel 1)
- PPDPF (pancreatic progenitor cell differentiation and proliferation factor)
- PFKP (phosphofructokinase, platelet)
- SH3BP4 (SH3 domain binding protein 4)
- UHMK1 (U2AF homology motif kinase 1)
- CDK2AP2 (cyclin dependent kinase 2 associated protein 2)
- FN1 (fibronectin 1)
- IGF2 (insulin like growth factor 2)
- PFN1 (profilin 1)
- UFM1 (ubiquitin fold modifier 1)
- NXN (nucleoredoxin)
- EGLN3 (egl-9 family hypoxia inducible factor 3)
- MLLT6 (MLLT6, PHD finger containing)
- AHNAK (AHNAK nucleoprotein)
- FOXO3 (forkhead box O3)
- PSMD5 (proteasome 26S subunit, non-ATPase 5)
- UBE2G2 (ubiquitin conjugating enzyme E2 G2)
- TPM2 (tropomyosin 2)
- SHANK2 (SH3 and multiple ankyrin repeat domains 2)
- ATP5F1B (ATP synthase F1 subunit beta)
- CADPS (calcium dependent secretion activator)
- NFATC2IP (nuclear factor of activated T cells 2 interacting protein)
- GRID1 (glutamate ionotropic receptor delta type subunit 1)
- RLIM (ring finger protein, LIM domain interacting)
- PRKG1 (protein kinase cGMP-dependent 1)
- RPL38 (ribosomal protein L38)
- CTDP1 (CTD phosphatase 1)
- HOOK2 (hook microtubule tethering protein 2)
- LRRC8A (leucine rich repeat containing 8 VRAC subunit A)
- LYPD5 (LY6/PLAUR domain containing 5)
- RBM3 (RNA binding motif protein 3)
- ATP1B3 (ATPase Na+/K+ transporting subunit beta 3)
- SHISA5 (shisa family member 5)
- IST1 (IST1 factor associated with ESCRT-III)
- GARRE1 (granule associated Rac and RHOG effector 1)
- MCM4 (minichromosome maintenance complex component 4)

Gene list: Nafamostat (mesylate)_HCT15
Nafamostat (mesylate) perturbation in HCT15 cell line (Tahoe Therapeutics)
